Gene list: BRD-K19687926_HY-50898_HCC515_6.0_h_10.0_um
Species: Homo sapiens
Database: Harmonizome dataset LINCS L1000 CMAP Signatures of Differentially Expressed Genes for Small Molecules
Set type: small molecule perturbation
Association: gene-small molecule associations by differential expression of gene following small molecule perturbation
Measurement: gene expression by L1000 assay

Increased expression (32):
TNNC1, HBB, SCGB2A1, ALDH1A1, APOH, ZNF586, VAV3, DDHD2, NUPR1, PAPSS2, NME5, COBLL1, PLEK, VOPP1, RAB11FIP1, SELENOP, SLC1A1, TNFSF10, ARL3, FGFR3, FTH1, METRN, PSIP1, TNS3, GLUL,
PEG3, ABAT, FGB, GNAS, MYB, MYO6, FGG

Decreased expression (44):
- DUSP6 (dual specificity phosphatase 6)
- PLAT (plasminogen activator, tissue type)
- RGS2 (regulator of G protein signaling 2)
- TCN1 (transcobalamin 1)
- TGFBR2 (transforming growth factor beta receptor 2)
- SPR (sepiapterin reductase)
- DNAJB6 (DnaJ heat shock protein family (Hsp40) member B6)
- TPSAB1 (tryptase alpha/beta 1)
- LMO3 (LIM domain only 3)
- HES1 (hes family bHLH transcription factor 1)
- PRSS2 (serine protease 2)
- PRSS3 (serine protease 3)
- DCLK1 (doublecortin like kinase 1)
- JUN (Jun proto-oncogene, AP-1 transcription factor subunit)
- LGALS3BP (galectin 3 binding protein)
- OLFM4 (olfactomedin 4)
- LIF (LIF interleukin 6 family cytokine)
- TFF1 (trefoil factor 1)
- THAP11 (THAP domain containing 11)
- SYNM (synemin)
- S100P (S100 calcium binding protein P)
- GEM (GTP binding protein overexpressed in skeletal muscle)
- REG1A (regenerating family member 1 alpha)
- DUSP4 (dual specificity phosphatase 4)
- FOSL1 (FOS like 1, AP-1 transcription factor subunit)
- SYNJ2 (synaptojanin 2)
- SCUBE2 (signal peptide, CUB domain and EGF like domain containing 2)
- JCHAIN (joining chain of multimeric IgA and IgM)
- SOX9 (SRY-box transcription factor 9)
- PLAU (plasminogen activator, urokinase)
- ALDOA (aldolase, fructose-bisphosphate A)
- CANT1 (calcium activated nucleotidase 1)
- CXCL14 (C-X-C motif chemokine ligand 14)
- PDE4D (phosphodiesterase 4D)
- IGL (immunoglobulin lambda locus)
- VEGFA (vascular endothelial growth factor A)
- STC1 (stanniocalcin 1)
- 1060P11.3
- TMEM158 (transmembrane protein 158)
- PHLDA1 (pleckstrin homology like domain family A member 1)
- HBEGF (heparin binding EGF like growth factor)
- PMP22 (peripheral myelin protein 22)
- CXCL3 (C-X-C motif chemokine ligand 3)
- IER3 (immediate early response 3)
